Set: K562 MEPREDNISONE 1ΜM 24H
Species: Homo sapiens
Database: Enrichr library Sciplex Drug Perturbation Signatures 2025
Set type: genes differentially expressed after treatment with a drug or compound
Resource: https://jaspar.elixir.no/

Up-regulated or higher (498):
ARHGAP6 TNNT1 NCAPG PALS2 RICTOR ZNF706 BLM SAMSN1 DGKH RPS12 CYCS ZMYM4 NLK UBA1 HNRNPA1 TAF15 VRK1 NASP HSPB1 NCOA1 ST8SIA6 SSR1 OSBP GON4L LCLAT1
SULF2 SYNGAP1 TOP2A UNC13D NT5DC3 ARIH1 NUP62 RABGAP1L VPS54 CHD1 EIF4B STK38 VPS13A ESR1 PTTG1IP NDUFAB1 IGFBP5 DDX10 CDT1 CUX1 SCML2 GNAQ CKAP5 SLC39A6 SETD3
CALB1 BLTP1 AFG2A RPS16 METAP1D ARFGEF1 ILRUN EIF4G1 ZFAND6 RPS15 DCAF7 LPGAT1 TMC6 PKP4 VPS13B TNKS2 CDC45 PDE7A PSMA4 LAPTM4B DIAPH1 DNAJC9 GMDS RPS5 RPL10A
EIF5B DSCAM PBX3 SDK1 TRIM37 MEIS2 CDK13 CHAF1A ANO10 SERPINB9 TPRN ZKSCAN1 RFX3 NRIP1 TGOLN2 MASTL LRIG2 MAPK1 SGMS1 ENTPD5 ARID2 GATA3 UBA52 ANGPT1 PPM1D
IGF1R SLC39A11 QSER1 SLC9A8 ATL2 BCAS3 IGF2BP1 ATP6V0E1 ATP5F1E MDH2 CHST11 FNDC3B CNBP LRCH3 PCCB AGO2 DPP8 PSME1 CDK17 HNRNPUL1 URM1 DSPP DMD PABPC1 LRIF1
STAG2 GBE1 CCDC125 ARHGAP5 CST3 PRKDC RPL13A TOMM70 GTSE1 THSD4 LIN52 HIF1A HSP90AB1 PCMT1 GLG1 LRBA ANXA11 VAC14 HNRNPC THOC1 MAP2K5 MOB3B MED13L RHOBTB3 PDE8A
ANKRD28 ASH2L CTSC DNAAF9 HIVEP3 PPIG TPM4 RALGAPA1 SEMA3C SSBP3 HIBCH FRYL ZNF236 CHD8 APPBP2 RPS17 HMGN1 PTP4A2 PACS1 PRPF40A ATF7IP2 SPG7 UBTF PLEKHM2 GOLIM4
MVD USP48 ANK3 SMYD3 PSMB3 ZMYND8 PTPRK HNRNPM TLE5 NF1 POLA2 MSI2 MEF2A RPS6KB1 PRR11 PMM2 RPL15 CEP170 SLC25A37 RPS29 SP3 MRPL13 NHSL3 RPRD2 MCF2L2
TTC28 FOXP1 DCAF16 HDGF ATRX ZBTB20 GRHL2 UBE2B GCC2 RORA ATL3 MAPKAP1 HS3ST3A1 PHF19 BTBD7 MBNL1 TFB2M ZNF451 ATXN7 HSP90AA1 MED23 RPL32 VPS37A TBL1X COPS3
HDLBP TTC21B SKA2 EIF4ENIF1 VPS29 PHF12 DNAH14 N4BP2 RPS8 ENO1 PARD6B KIAA1958 PAAF1 AGGF1 CHD7 RBBP6 GRB2 RPS7 SLC19A1 ZSWIM6 ACTG1 PAN3 RBMX GPHRA EIF2B3
WWP1 CYP20A1 VMP1 NIPBL GABRE XRN1 STAT5B CCDC32 THOC2 TRA2A MAPRE3 MAVS ARPC2 DIP2B FANCL USP9X MYO1E ZNF638 H3-3B TTBK2 PHF20 UBE4A NCAM2 TPM3 CLPX
MARCHF8 UBP1 ZBTB44 RPS9 ATXN2L LNPEP SRRM2 RREB1 MORF4L1 RPS6 VPS26A BRD4 MSN CNKSR3 ERBIN KDM2A RALY HUWE1 USO1 BRIP1 IRAK1 LDHA MBTD1 PPDPF DLGAP4
ANAPC16 EHMT1 NKTR CCND1 VTA1 MUSK MLLT10 RB1 TP63 EMP2 SUMF1 SPIDR TDRD3 MDK SPTA1 GPRC5A NUDCD3 SORCS1 CSDE1 TXN2 MAP4K4 USP32 SFXN5 YWHAG ADD1
PIK3CB TANC2 RPL3 EVL RPS10 TLK2 RPL30 RAB31 MSH3 ZNF106 SSBP1 HBE1 MMAB TPR PDPK1 GLO1 MTHFR SPC25 NSRP1 LATS1 SEC31A SLC38A1 ALG8 BAZ1B MDN1
XPO1 GOSR1 TSC22D2 CENPF ACAP2 CLOCK HOMER2 TMCO1 STIM2 NIBAN2 SEC13 KTN1 ADGRV1 RPL4 FTL CCNB1 RTL10 ZFR KCTD20 TLN1 ZMYM2 DAAM1 SMURF2 EZH2 COX8A
DUT PLEKHB2 SGPP1 HBA1 RPS2 STX12 FBXO11 POTEF SMAD2 MRI1 UBE2G1 SLC25A42 PRPF8 RAP1A EHBP1 TAF3 EIF3A ACTR2 CPEB4 YY1 NCAPD2 PRDX5 BCL2L13 PKN1 MKI67
RPL37A RPS18 BMAL2 PSMD1 PDCD6IP ARL15 CD81 PRRC2B BAZ2B BCR RACK1 SLC2A1 KIF13B NUDT3 IQGAP1 PLIN3 TRIM33 GPBP1 NPLOC4 NBEAL1 MYB PHTF2 PDE4DIP RPLP1 SYTL2
GAPDH PHF21A ADGRB3 KRT8 BOD1L1 MTR RPN2 ARMC8 ACSL4 PHACTR2 CBX5 HIPK2 CEP152 FBXO28 CYP2R1 GREB1 MYO9A LDB2 U2SURP SLC20A2 CYB5B RBBP8 SACK1D RPL7A SH3D19
TBL2 RPS23 HEATR1 AGO4 RPL19 TARBP1 IMMP2L PIGB SLC25A12 NCOA6 LARP1B SMC4 SFMBT2 SFT2D2 KREMEN1 MPPE1 SYCP2L TAB2 SYT1 CHD4 MACROH2A1 ZDHHC14 LOC112694756 BTAF1 RPL8
NRCAM RPS21 RPS4X GFRA1 DPF3 DHRS3 QKI UPF2 SUPT6H NFX1 CHD1L NIPAL3 IP6K1 NCOA3 RSRP1 DHX32 MARCHF7 ZEB2 WWOX BCAP31 TOP6BL GNB1 NOTCH1

Down-regulated or lower (498):
PCNX4, STX5, HSPA9, PTPN12, TMEM245, MTCH2, NAA25, HEPH, ALDH1A2, SPTBN2, RELN, UGGT1, PARVB, VGLL4, G3BP2, GLMN, TNRC6A, YTHDF2, CD2AP, FDPS, RPSA, FOXJ3, UCHL5, PAFAH1B1, PI4KA,
SLC60A2, MTA3, CNOT4, ZC3H3, RBM15, SMIM44, TTF2, SNX25, XPR1, SMOC2, TPP2, CCNI, DCAF1, SRSF4, CSMD1, PTPRR, TMEM165, GATD1, GTF2IRD1, CMIP, SSBP2, ATP13A3, AAK1, SNU13, SMURF1,
GLUL, SON, OGDH, OSBPL6, SRSF11, TGFB1, EIF3H, CDCA2, PITRM1, OLA1, AP2A1, CAB39, PRKRIP1, KDM3A, CARS1, DHX9, TNPO3, NAP1L4, PSMA1, LIAS, PIP5K1B, HNRNPDL, TNPO1, ECI1, ZDHHC3,
ST3GAL2, FAM13A, PKIB, SEC24D, FBXW11, NFATC3, WDR59, LARP4B, ATRN, LRP8, MED27, ITGA5, NUFIP2, SATB2, DDX46, TANGO6, MATR3, RSL24D1, MTMR3, SEC24B, SLMAP, COPB1, NR2C1, APTX, KDM2B,
LRP12, SPRED2, ARID4B, FANCI, SYNJ2, PICALM, H2AC6, TRAPPC9, DCUN1D2, ARRB1, ARIH2, HSP90B1, SBNO2, DLGAP3, UBE2H, DYNC1I2, EXOC4, SND1, MAP3K5, TNRC6B, FAF1, PUM2, MCPH1, P4HB, FBXO42,
UBE3C, NOSTRIN, ALG13, PDE3B, SFXN1, ASCC3, MYO1D, ADARB1, GATAD2B, TFR2, EPHB6, NUMB, MCM10, PRKCA, MAML2, CCDC91, HIBADH, ZBTB11, CDK19, RAP1B, SUSD1, TBC1D22B, ETF1, TAF1D, ECPAS,
ABL2, OXCT1, UBE2D2, CPSF1, GRSF1, MFSD2B, PHYKPL, SLC6A6, IARS1, SUCLG2, MAP4, TMEM38B, SUPT3H, TPCN1, GNPDA1, SNAP29, AKAP8L, P4HA1, SAFB, HMMR, ATP11A, CFDP1, ESYT2, EP400, KIAA0232,
SLC38A9, PRKAA1, NOL8, PHGDH, MLEC, MTOR, COPA, PARK7, MCM3AP, SDHAF3, FNDC3A, SLC25A2, ANTXR2, SESN1, GPATCH8, CR1L, EPB41, CCDC14, SLC25A21, SLC2A13, HIVEP1, GSR, UBE2L3, MARCHF6, ZNF83,
KAT6B, HSPA5, NSMCE2, SACK1A, POLR3A, BLVRB, SCAMP2, NGLY1, FBXW7, CAPZB, PSMD14, SNRNP200, MARK4, ANAPC5, ARHGAP18, GMPR, ABL1, MYO18B, CHD9, IWS1, TMOD1, WDR70, FHIT, RNF130, MARCHF3,
ETV6, ACBD6, RCOR3, PPA1, PAIP1, PARN, KLHDC10, JARID2, EEA1, ELOVL6, NUDC, SDCCAG8, SLTM, RPL27A, TNIK, RYBP, NR3C1, SLC71A2, LTBP1, CCT3, UBE4B, SRPK1, DCP1A, GGT7, UBE2R2,
STRBP, MCM7, NRF1, SORBS1, CHML, BBX, ANK1, NLRP1, MTG2, DNM2, NME7, CALU, SCARB1, TMEM135, RBM6, VDAC2, PPP2R5A, TMEM39A, CEP350, WDFY1, UVRAG, AP3S1, DNAJC6, HNRNPD, RAI1,
ADGRE5, FBXL13, CTBP2, AHDC1, BCAT1, YES1, TMEM131L, KMT2A, STXBP4, ATP5MC2, TTI1, MTHFD1L, SLC25A13, SLC7A11, MPZL1, UBXN7, RALGAPB, UBE2E1, CARD11, NFIA, SLC25A15, BLTP3B, TYW1, CRKL, CDC123,
CANX, GOLGA4, NCKAP1, PPP2R2D, CSTPP1, SBF2, PPP2R2A, NCOR1, PCM1, SLC35F5, SKIC3, DDX39B, LARS1, SEL1L3, AGAP1, TIMP1, CEP295, LONP1, METTL2A, AKR1B10, ZCCHC7, ATAD3A, SLF2, TMEM87A, SETD2,
STXBP5, AARS1, CENPP, SLC16A1, CD63, FGF13, USP15, ZNF124, LARS2, STX2, CBFA2T2, MRTFA, CDIN1, GFPT1, CLTA, TBC1D22A, USP6NL, ARID3A, UBAC2, TUSC3, ASPH, DIAPH3, TET3, WTAP, CDC42BPA,
LRRC8B, KDM5A, TFRC, AK1, ZBTB43, RUFY1, MBNL2, NFYC, EXOSC7, NUP133, MGA, BAZ1A, SS18, MTERF1, ZFAND3, HMGXB4, SLCO2B1, PDSS2, MMS22L, KIF2A, RNF216, CLIP1, METTL16, PELI1, ATP2A2,
NUP160, FAF2, PFDN2, VOPP1, PPP4R3B, CAPN2, MARK3, RFX7, DRC8, CCNL2, SCN9A, CLPTM1, UBE2K, NETO2, GFOD1, NNT, MYO3B, GIGYF2, COMMD10, ZNF292, MAP3K2, NUP42, RAPGEF2, BUB1, PPARD,
PRDX4, TRIM56, CRPPA, LSM12, AP3B1, NOL9, CSNK1D, KLHL20, XKR3, MYO16, SMARCA4, DSG2, ANKRD27, NUP98, FAM13B, UPF3A, MAP2K1, RERE, MOB3A, CSPP1, SMAP1, MAN1A2, SLC25A33, HPCAL1, NOP58,
FAM117B, KAZN, CELF1, DLG1, SLC7A1, PUM1, CTNNA1, ITM2B, GATAD2A, ZHX3, KIF15, SMARCC1, FAR1, FAM135A, HM13, IGF2BP3, RAD9A, RNF121, DNMT1, KMT2E, TNPO2, CCDC57, NUP205, DDX17, GALNT10,
BACH2, DHFR, VAPA, NPM1, WARS1, CLASP2, HNRNPF, IGF2BP2, MAP3K20, EVI5, SLC37A3, RAPGEF1, TENM1, SLC35D4, WDFY2, SRPK2, LDHB, MCFD2, PUS7, GPHN, TMEM131, PPIL2, RTN4, ZNF280B, MICAL3,
MACF1, AKIRIN1, STIM1, SFTPA2, RHBDD2, SLC3A2, RALA, YIPF6, HSPA4, AHCTF1, VKORC1L1, FER, DNAJC7, NMT1, ATP2B4, ACTR3, ATXN7L1, NUP214, ABCC1, QRICH1, TSPAN5, GART, BAG6
